Set: BRD-K69840642_HDAC6 inhibitor ISOX_HT29_24.0_h_10.0_um
Species: Homo sapiens
Database: Harmonizome dataset LINCS L1000 CMAP Signatures of Differentially Expressed Genes for Small Molecules
Set type: small molecule perturbation
Association: gene-small molecule associations by differential expression of gene following small molecule perturbation
Measurement: gene expression by L1000 assay

Increased expression (127):
ACKR3, ZNF185, ADCY9, H2AC6, MT1X, NPIPB3, CYB5R1, SPON1, SNAI2, CETN2, BLVRB, AHNAK2, METRN, ASMTL, NPC2, PRKAR2B, GPM6B, GNAI2, CTSB, FOXO4, FUCA1, NHERF1, ADD3, CDKN1A, ARL3,
FADS3, CRABP2, LIPA, YPEL5, SFRP4, STAB1, VAT1, CDK2AP2, MTSS1, RAB38, BPGM, MAN1A1, ARHGEF3, SEC14L1, GLRX, TUBA1A, H1-2, CALD1, ALDOC, AKAP12, TNNT1, TPP1, CCNG2, ZNF91, PBXIP1,
TNFSF10, NEU1, MXI1, JAG1, SLC2A6, CYFIP2, CHST15, BRD3OS, CDKN1C, SULT1A1, TM7SF2, BNIP3L, IRF9, OSBPL10, PDE6D, SNN, IFIT1, SGCE, HBP1, BEX4, RABAC1, FOXO1, INSIG1, RNASE1, BTG2,
ABCB6, STXBP1, PLA2G15, CD24, H2BC5, AQP1, CD36, LPIN1, CHMP2A, GM2A, TXNIP, SLC26A2, CDIPT, MSN, PLD3, SELENOP, ABCA1, L1CAM, SFRP1, LBH, SOX4, MAF, PCK1, ZNF586, WBP1L,
RAB11FIP1, FKBP1B, UBE2L6, CTSV, HMOX1, PEG10, LDOC1, POLD4, GULP1, IFI6, CD59, C14orf132, H3C10, SST, SQSTM1, 1060P11.3, UROD, AMDHD2, ATP6V1D, EFCAB14, KCNN3, NRCAM, RTN2, HCFC1R1, FAM117A,
PRKCD, VWA5A

Decreased expression (143):
- ADI1 (acireductone dioxygenase 1)
- ATF5 (activating transcription factor 5)
- PPIF (peptidylprolyl isomerase F)
- SMAGP (small cell adhesion glycoprotein)
- KANK1 (KN motif and ankyrin repeat domains 1)
- LAT2 (linker for activation of T cells family member 2)
- SLC19A1 (solute carrier family 19 member 1)
- NBN (nibrin)
- ENOSF1 (enolase superfamily member 1)
- SNRPD1 (small nuclear ribonucleoprotein D1 polypeptide)
- HSPD1 (heat shock protein family D (Hsp60) member 1)
- DKK1 (dickkopf Wnt signaling pathway inhibitor 1)
- PIEZO1 (piezo type mechanosensitive ion channel component 1 (Er blood group))
- TRIM29 (tripartite motif containing 29)
- TP53 (tumor protein p53)
- BCLAF1 (BCL2 associated transcription factor 1)
- KLK11 (kallikrein related peptidase 11)
- MCM5 (minichromosome maintenance complex component 5)
- SNRPB (small nuclear ribonucleoprotein polypeptides B and B1)
- S100P (S100 calcium binding protein P)
- FAM111A (FAM111 trypsin like peptidase A)
- LAD1 (ladinin 1)
- SLC5A6 (solute carrier family 5 member 6)
- FPGS (folylpolyglutamate synthase)
- KLF4 (KLF transcription factor 4)
- FOSL1 (FOS like 1, AP-1 transcription factor subunit)
- PCLAF (PCNA clamp associated factor)
- TEX10 (testis expressed 10)
- LCN2 (lipocalin 2)
- MCM2 (minichromosome maintenance complex component 2)
- TYMS (thymidylate synthetase)
- SRSF7 (serine and arginine rich splicing factor 7)
- RPIA (ribose 5-phosphate isomerase A)
- DDX21 (DExD-box helicase 21)
- SLC7A1 (solute carrier family 7 member 1)
- KLK10 (kallikrein related peptidase 10)
- H2AX (H2A.X variant histone)
- CD44 (CD44 molecule (IN blood group))
- DDAH1 (dimethylarginine dimethylaminohydrolase 1)
- CBFB (core-binding factor subunit beta)
- ARAP2 (ArfGAP with RhoGAP domain, ankyrin repeat and PH domain 2)
- LMNB1 (lamin B1)
- IRAK1 (interleukin 1 receptor associated kinase 1)
- SPRR3 (small proline rich protein 3)
- DNAJC9 (DnaJ heat shock protein family (Hsp40) member C9)
- SRPRB (SRP receptor subunit beta)
- GSAP (gamma-secretase activating protein)
- ZBTB35 (zinc finger and BTB domain containing 35)
- EXOSC4 (exosome component 4)
- FANCL (FA complementation group L)
- CDC25A (cell division cycle 25A)
- PLBD1 (phospholipase B domain containing 1)
- TRIP13 (thyroid hormone receptor interactor 13)
- SPR (sepiapterin reductase)
- NIBAN1 (niban apoptosis regulator 1)
- USP1 (ubiquitin specific peptidase 1)
- TMPO (thymopoietin)
- GTPBP4 (GTP binding protein 4)
- ANXA10 (annexin A10)
- SRM (spermidine synthase)
- DENND2D (DENN domain containing 2D)
- MTA1 (metastasis associated 1)
- MAP3K5 (mitogen-activated protein kinase kinase kinase 5)
- PUM3 (pumilio RNA binding family member 3)
- RUFY3 (RUN and FYVE domain containing 3)
- HNRNPAB (heterogeneous nuclear ribonucleoprotein A/B)
- RPL10 (ribosomal protein L10)
- SYNCRIP (synaptotagmin binding cytoplasmic RNA interacting protein)
- NIP7 (nucleolar pre-rRNA processing protein NIP7)
- TACSTD2 (tumor associated calcium signal transducer 2)
- DKC1 (dyskerin pseudouridine synthase 1)
- ANXA1 (annexin A1)
- TRA2B (transformer 2 beta homolog)
- GNL3 (G protein nucleolar 3)
- YBX3 (Y-box binding protein 3)
- KRT13 (keratin 13)
- C1QBP (complement C1q binding protein)
- ALDH5A1 (aldehyde dehydrogenase 5 family member A1)
- DBF4 (DBF4-CDC7 kinase regulatory subunit)
- SERPINA1 (serpin family A member 1)
- LOXL1 (lysyl oxidase like 1)
- TCN1 (transcobalamin 1)
- MRPS30 (mitochondrial ribosomal protein S30)
- FGFR4 (fibroblast growth factor receptor 4)
- MCM3 (minichromosome maintenance complex component 3)
- SREK1 (splicing regulatory glutamic acid and lysine rich protein 1)
- RPP40 (ribonuclease P/MRP subunit p40)
- ODC1 (ornithine decarboxylase 1)
- FASN (fatty acid synthase)
- RCN1 (reticulocalbin 1)
- SPATS2L (spermatogenesis associated serine rich 2 like)
- MTHFD2 (methylenetetrahydrofolate dehydrogenase (NADP+ dependent) 2, methenyltetrahydrofolate cyclohydrolase)
- TSPAN8 (tetraspanin 8)
- SLC25A15 (solute carrier family 25 member 15)
- PON2 (paraoxonase 2)
- BAZ1A (bromodomain adjacent to zinc finger domain 1A)
- CXCL8 (C-X-C motif chemokine ligand 8)
- PLCB4 (phospholipase C beta 4)
- RAN (RAN, member RAS oncogene family)
- DDX10 (DEAD-box helicase 10)
- SPDEF (SAM pointed domain containing ETS transcription factor)
- STC2 (stanniocalcin 2)
- SMYD2 (SET and MYND domain containing 2)
- XBP1 (X-box binding protein 1)
- SPRY2 (sprouty RTK signaling antagonist 2)
- ENO1 (enolase 1)
- PTGS2 (prostaglandin-endoperoxide synthase 2)
- CD58 (CD58 molecule)
- S100A10 (S100 calcium binding protein A10)
- CCT5 (chaperonin containing TCP1 subunit 5)
- NOP16 (NOP16 nucleolar protein)
- STEAP1 (STEAP family member 1)
- MBP (myelin basic protein)
- CTPS1 (CTP synthase 1)
- CCNE2 (cyclin E2)
- MCM7 (minichromosome maintenance complex component 7)
- CST3 (cystatin C)
- ZBTB20 (zinc finger and BTB domain containing 20)
- CSE1L (chromosome segregation 1 like)
- MSRA (methionine sulfoxide reductase A)
- SLC7A11 (solute carrier family 7 member 11)
- MRPS35 (mitochondrial ribosomal protein S35)
- TFF1 (trefoil factor 1)
- LSM6 (LSM6 homolog, U6 small nuclear RNA and mRNA degradation associated)
- DCTD (dCMP deaminase)
- RRM2 (ribonucleotide reductase regulatory subunit M2)
- SLC35F2 (solute carrier family 35 member F2)
- PRR7 (proline rich 7, synaptic)
- FERMT1 (FERM domain containing kindlin 1)
- RXYLT1 (ribitol xylosyltransferase 1)
- BID (BH3 interacting domain death agonist)
- LYZ (lysozyme)
- CRYZ (crystallin zeta)
- PRC1 (protein regulator of cytokinesis 1)
- TFRC (transferrin receptor)
- SLC27A2 (solute carrier family 27 member 2)
- GPX2 (glutathione peroxidase 2)
- COMT (catechol-O-methyltransferase)
- RAB25 (RAB25, member RAS oncogene family)
- ABCE1 (ATP binding cassette subfamily E member 1)
- TESC (tescalcin)
- HMGB2 (high mobility group box 2)
- NOLC1 (nucleolar and coiled-body phosphoprotein 1)
